Organism: Homo sapiens
Source: Enrichr library L1000 Kinase and GPCR Perturbations
Set type: genes differentially expressed after knockdown, knockout, mutation or overexpression of the named gene
Resource: https://clue.io/

Up-regulated or higher (300):
ACOT8, ADARB2, ADGRF1, ADRA1A, ADRB3, AKIP1, AOC4P, APBB2, ARHGDIG, ARR3, ASTN1, ATF7, AURKC, AVPR1A, BAMBI, BCAP29, BMP7, BMP8A, BOLA1, BRSK2, C1orf21, C22orf31, CABP1, CACNA1B, CACNA1S,
CAMK2A, CATSPERG, CCL2, CCT8L2, CDK16, CDK5R2, CDKL3, CDX4, CEACAM3, CHTOP, CINP, CNOT8, CNTN6, COA4, COPS6, COQ3, CRYGC, CT62, CUL5, CYP2A7P1, CYTH1, DCAKD, DGKE, DOP1A, DRD4,
DUX4L8, EDA2R, EIF2B3, ELL, EMX1, ERCC1, ERP44, FAM114A2, FAM215A, FBXO24, FBXO38, FCGR1A, FER1L4, FETUB, FEV, FEZ2, FGF20, FGF6, FGF8, FOXB1, FOXL1, FSCN2, FSTL4, FUT5, FYN,
GABPB1, GABRB3, GALK2, GAPDH, GART, GDAP1L1, GDNF, GFRA2, GIPR, GJB3, GNAI1, GPALPP1, GPR45, GPR63, GRB10, GRIA4, GRIK1, GRM8, GRTP1, H2BC11, H3-4, HCN2, HDGFL3, HEXA-AS1, HNF1A,
HNF4A, HTR7, IFNA10, IFNA6, IGH, IGSF9B, IMPG2, INSL6, IRGC, KCNIP2, KCNJ14, KCNK10, KCNQ4, KLF17P1, KLHL1, KLHL23, KPLCE, KRT33A, LIG4, LILRA1, LILRA5, LINC00474, LLPH, LMTK2, LMX1B,
LOC100129648, LOC100130741, LOC100287483, LOC100294145, LOC100507619, LPAL2, LUC7L2, LY6G6E, MAGEC3, MAN1A2, MAPK4, MAPK8IP3, MASP2, MATN4, MCFD2, MED27, MGAT5, MIP, MLX, MOK, MPIG6B, MRPL20, MRPS14, MTHFR, MTNR1B,
MYLK3, MYT1, NDUFAF5, NDUFB7, NEU2, NEURL1, NEUROD4, NEUROD6, NOL10, NOP14-AS1, NPAS1, NR3C1, NRF1, NSG2, NTHL1, OBP2A, OGG1, OR7C1, OTUD7B, P2RX2, P2RX3, PAK1, PART1, PCCA, PCDHA2,
PCDHB12, PCDHB3, PCDHGA11, PCDHGA3, PCDHGA9, PCDHGC3, PES1, PHAF1, PIN1P1, PIWIL1, PKDREJ, PLAUR, PPARA, PPP4R4, PRDM10, PRDM8, PRDM9, PRICKLE3, PRKCA, PRMT8, PTPN21, PUM2, PVT1, RAD50, RAD52,
RBM17, RFC1, RFXAP, RIOK2, RPL13A, RPL21, RPL23A, RPL23AP53, RPL24, RPL27, RPL30, RPL32, RPL39, RPL41, RPL7A, RPLP0, RPS10, RPS12, RPS14, RPS18, RPS20, RPS23, RPS24, RPS3A, RPS4X,
RRP7A, RUVBL1, SARDH, SCAI, SCAND2P, SDC1, SDHB, SEC22A, SEMA3D, SERBP1, SERGEF, SEZ6L, SGCD, SHC3, SLC12A4, SLC18A3, SLC25A14, SLC26A1, SLC35A1, SLC38A1, SLC6A2, SMIM7, SOCS3, SOX1, SPATA31C2,
SRPK2, ST8SIA3, STMN3, STX12, STX6, TAF1, TAF1A, TBC1D22B, TBL1Y, TBX10, TBX6, TEX13B, TEX28, THAP3, THNSL1, THOC5, TMEM238L, TNNI3K, TNXB, TRAP1, TTC4, TULP1, TXNRD2, UBXN1, UTP6,
WASF3, WDR77, WNT8B, XRCC4, XYLB, ZBP1, ZBTB33, ZCCHC4, ZHX3, ZKSCAN5, ZMAT4, ZMYM4, ZNF174, ZNF227, ZNF236, ZNF280B, ZNF451, ZNF510, ZNF576, ZNF668, ZNF771, ZNF79, ZPR1P1, ZSCAN32, ZXDB

Down-regulated or lower (299):
AAK1, ACVR1B, ADAM12, ADCY10, ADPRH, AFF2, AIPL1, ALAD, ALAS1, ALX3, AMBRA1, ANKRD34C, ARFGEF2, ARHGAP1, ARSB, ASH1L, ATF7IP, ATG4B, ATP2C1, ATP5MC2, ATP6V0A2, BBS9, BCL2, BCO1, BCORL1,
BICRA, BIRC5, BRF1, CACNG5, CAPN11, CASR, CAT, CCDC30, CCDC82, CD5, CD8B, CDC14A, CDH20, CEP41, CFAP44, CHRD, CHRNB3, CLEC1A, CLSPN, COX10, CPSF1, CPT1A, CTAGE1, CTDSPL, CYCS,
CYLC2, DAGLA, DALRD3, DCAF1, DCTN2, DDR1-DT, DENND6B, DIAPH3, DMC1, DNAJC16, DRICH1, DRP2, DTNB, DZIP3, EDA, EP300, EXOC6B, F2RL2, FAM124B, FAM224A, FAM53B, FASLG, FBXL18, FBXO22, FGF22,
FLJ11292, FOXN1, GABARAPL3, GAD2, GAS8-AS1, GCNT4, GFM1, GH2, GLB1L, GLI1, GNAO1, GNG13, GNL3LP1, GNRHR, GOLGA2P5, GP6, GPR107, GPR135, GPR157, GRIN2B, GSN-AS1, GSTCD, GTSE1, GUCY1A2, H2AC4,
H2BC13, HAUS5, HOXA2, HSPB1, HTR6, HUWE1, IAPP, IER3, IHH, IKZF2, IL12A, IL12B, IL36R, ILF3, INPP5K, INTS15, INTS3, JRK, KDM4A, KHSRP, KIAA0509, KIAA1549L, KLHL29, KMT2D, KRT12,
KRT35, KRT37, KRT84, KSR1, LATS1, LCOR, LGALS13, LINC01711, LSM5, LTK, MAGEB4, MAGEC2, MAP2K5, MAP4K2, MED12, MED13L, MIA2, MID2, MNMIP1, MNT, MPL, MS4A5, MTMR10, MTRF1L, NAALAD2,
NCOR2, NEK1, NFKB2, NOSIP, NPHP4, NR6A1, NRG2, NSUN7, NTNG1, OCM2, ODAD2, ONECUT1, OPN1SW, OR11A1, OR1D2, OR1F1, OR1G1, OR2J2, OR7A10, OR7A17, OR7A5, OSGIN2, P2RY1, P2RY10, PDE3A,
PDGFB, PELP1, PGRMC2, PLEKHA6, POLE, POM121L9P, POMC, PPP1R2C, PRAMEF11, PRDM5, PREX2, PRKACG, PRPF31, PRX, PSKH1, PTPRJ, PWP1, PYHIN1, RANBP10, RAP1GAP, RAP2B, RASSF8, RAVER2, RCE1, REST,
RGS6, RNF17, RORB, RPA1, RPL5, RPL7, RREB1, RRH, RRP1B, RUBCN, S100A13, SACM1L, SBSPON, SCN11A, SCUBE3, SEMA7A, SGSM2, SHANK2, SHB, SKIL, SLC12A7, SLC25A16, SLC25A30, SLC6A16, SLCO5A1,
SMARCA5, SMC4, SNX29, SOCS7, SPAM1, SPATA2, SPO11, SPTLC3, STOML1, STRN, SYN3, TAAR2, TAAR3P, TAAR5, TAF7L, TAS2R13, TAS2R14, TAS2R16, TAS2R3, TAS2R4, TAS2R7, TAS2R8, TBC1D2B, TCOF1, TCP10L,
THRA, TIMELESS, TIMM8A, TMBIM4, TMEM50A, TMSB10, TNFSF11, TNIP3, TNN, TOP3A, TRADD, TRAIP, TRAM2, TRAPPC10, TRAV8-3, TRIP11, TRPM1, TRPV1, TSBP1, TSC22D2, TSKS, TTLL5, TTTY2, TXLNA, UBAP2L,
UBQLN3, ULK4, VIPR2, VPS53, WRNIP1, ZBED4, ZBTB39, ZBTB44, ZFP64, ZMIZ2, ZNF214, ZNF219, ZNF3, ZNF335, ZNF408, ZNF440, ZNF446, ZNF500, ZNF507, ZNF550, ZNF654, ZSWIM1, ZSWIM8, ZZEF1

Gene set: TRIB3 knockdown 96h HT29
